Organism: Homo sapiens
Source: Harmonizome dataset LINCS L1000 CMAP Signatures of Differentially Expressed Genes for Small Molecules
Set type: small molecule perturbation
Association: gene-small molecule associations by differential expression of gene following small molecule perturbation
Measurement: gene expression by L1000 assay

Increased expression (115):
1060P11.3, AGAP1, ARG2, ASNS, ATF3, ATF4, BAG3, BAMBI, BCL6, C5AR1, CA2, CADM1, CAPN2, CD55, CDKN1A, CEBPB, CEBPG, CHAC1, CHIC2, CHORDC1, CLEC11A, COL11A1, CPM, CTH, DDIT3,
DDIT4, DNAJB1, DNAJB2, DNAJB4, DUSP6, EFNB2, EPAS1, EPCAM, GADD45A, GCLC, GDF15, H2BC8, HPCAL1, HSP90AB1, HSPA13, HSPA1A, HSPA6, HSPA8, HSPB8, HSPD1, HSPE1, HSPH1, IER5, IFRD1, IGFBP2,
IRS2, ITM2A, JUN, KLF4, KMO, KRT18, KRT19, LGR5, LPAR2, MAFF, MAOB, MAP1LC3B, MBNL2, ME1, MGAM, MMP1, MMP7, MT1M, MTHFD2, NEFL, NELL2, NFIL3, NPTX2, NR0B1, NUPR1,
ODC1, OPN3, P3H2, PCK2, PDGFRA, PHGDH, PLCB1, PMAIP1, PNKP, PPP1R15A, PTGER4, PTN, RALA, RGS2, RHOB, RRAD, SAT1, SCD, SERPINA1, SERPINH1, SHMT2, SLC2A3, SLC38A1, SLC3A2, SLC7A11,
SORBS2, SPINT2, SPP1, SRGN, STC2, TGFA, TRD, TRIB3, TSC22D1, TSC22D3, UCHL1, VEGFA, WARS1, WIF1, XPOT

Decreased expression (60):
SORL1, SYNCRIP, SPRR1B, TUBB3, UBE2C, CEACAM5, MARCKS, ZW10, CBR3, SPINK5, GOLGA8A, TMPRSS4, GATM, GUCY1A1, PUDP, IGFBP4, AURKA, TOP2A, KPNA2, ERBB2, TRIM14, SRC, KLHL9, SELENOP, LASP1,
WEE1, CENPA, TRIM29, SLC39A8, SUB1, ZNF185, EPS8L2, SPRR1A, PLK1, KIF2C, SERPINB3, CPNE3, CDK1, PLS3, KDM4B, S100A2, CDC25B, CDA, NISCH, PTCH1, S100A7, PSCA, FZD7, TUBB4B, EMP2,
TCIM, MGLL, SRRM2, HOXA10, HPGD, HOXC6, SERPINB5, TBC1D2B, MARCKSL1, CD59

Gene list: BRD-K28366633_-666_HA1E_6.0_h_10.0_um
